Gene list: LJP006 MDAMB231 3H-afatinib-1.11
Species: Homo sapiens
Database: Enrichr library LINCS L1000 Chem Pert
Set type: genes differentially expressed after treatment with a drug or compound
Resource: https://clue.io/

Up-regulated or higher (20):
CKB, NEB, DDIT4, TSC22D1, SLC7A5, ISOC1, APLP2, MAOB, CRYBG1, TCF7L2, SC5D, NGRN, VAMP1, LSM5, RHOBTB3, BHLHE40, XIST, BCL6, HERPUD1, APOD

Down-regulated or lower (43):
JUN FAS DDX3Y ACTA2 MARCKS IL1R2 CDC42 PDLIM1 ENPP2 CYP1B1 HSPA2 AKR1C3 PTGDS AKR1C2 DSP ENC1 RPS4Y1 KRT23 CD24 EIF1AY ACTG2 SLPI TPSAB1 SLC26A2 VCAM1
CHGB CXCL13 CP KLF9 MMD CTSH IKZF1 MLLT11 SNAP25 UCHL1 TOX3 FLRT2 LTF DACH1 SOX9 KDM5D TCF4 AKR1C1
